Gene list: Paromomycin
Species: Homo sapiens
Database: Enrichr library LINCS L1000 Chem Pert Consensus Sigs
Set type: genes differentially expressed after treatment with a drug or compound
Resource: https://maayanlab.cloud/sigcom-lincs/#/Download

Up-regulated or higher (248):
RGCC MMP2 HSPA6 DCX FGFR1 SYCP2 REG3A PTGER4 PIPOX SPRED2 SERPINB3 EPHB2 DNAJC12 GTPBP8 HMGN3 GTSE1 ASAP2 ADH1C MMP13 FRS2 CBR3 SLC38A1 IGFBP2 PBK CST7
TMEM14A SDC2 TES SLC2A2 CP TUBB2B LYPD1 CAD CALML5 KRT16 CXCL13 APMAP DUOX2 BMP7 ADAMDEC1 ATP7A CXCL11 DFFA SLC38A2 NOX4 NUP93 PTHLH CD9 TPSAB1 GALNT2
HSPA1A THAP11 KLK7 IDO1 ACKR3 ACAT2 TMEM176B NAT2 PCCA SLC2A10 AHNAK2 EHHADH CANT1 TMEM45A DCXR PLA2G4A SLC38A4 KRT6A PPAT TIMP3 ORC1 SLC75A1 MBP GNAS ZGPAT
CDK2AP1 MCTP2 SULT2A1 EGLN3 ZBED2 DEFA5 USP18 MTHFD1 ZNF512B HLF SOX11 CBS CPE HPR FABP6 RNF128 NUDT6 PHF10 RBM34 IGFBP1 SERPINB4 SHCBP1 PDZD2 GUCY1A1 CSK
L1TD1 CELSR1 MMP10 UGT2B17 TRAF5 HOXB6 VCAM1 ZBED4 AURKB S100A7 TGIF2 AGO3 FAM162A SRD5A1 CCN6 COMP TPSB2 PLXNB2 ORC3 CYP2J2 TBC1D2B MAGEA4 APBB2 BCAM C1QB
HSP90AA1 DNAJA3 ADORA2B F12 MAGEA3 SCGB2A2 PUF60 NETO2 ALB LEPROTL1 COXFA4L2 INHBB PLEKHM1 PCK1 GATA6 PRPF6 POLG2 COL11A1 IGSF3 ZHX2 MEOX1 COL9A2 JMJD6 PACSIN2 KRT20
NCAPG TFF1 NMU ANGPT2 RBP4 HOXC10 SPINK4 FGFR3 MRPL18 HOXB7 ATP2A3 MFSD12 KIF23 SORBS3 L1CAM ELOVL4 STXBP1 ST13 ISOC1 CYP4A11 PIGP CSF2RB LSS PAN2 CASK
BIK DGAT1 MT1F CSPG4 EDNRB CERK ITM2C MATN2 CALD1 TCN1 CDH6 PEG10 DAAM1 GRAMD4 AKT1 CSRP2 HPD TCP1 ZNF395 GPX3 CXCL14 CXCL9 BCHE TSPAN12 FABP1
RBPMS SCO2 EPB41L2 CLCA1 ZYX PROS1 CXCL10 TNS3 SPON1 ITFG1 ENPEP IFNAR1 GYS2 ASS1 SOD1 PECR CALU RUNX3 CPA3 PPOX GPX2 ENPP1 ALDH8A1 HOXC6 CRABP2
SLC2A1 DEFA6 NECTIN3 NPTX2 CYP2C8 GGH REG1A NVL CRELD2 REG1B CRIP2 SLC39A14 MUC2 FCER1A HMG20B BTG3 PTH2R MPHOSPH10 C1QA GMPR ADAM28 ABCB1 HOXD1

Down-regulated or lower (247):
ABCA8, ACAT1, ACOT9, ACSL1, ACTA2, ADAMTS1, AGR2, AGTR1, AKR7A2, ALDH1A2, ALDH1A3, AMD1, AMPD3, ANP32E, ANXA1, APLP2, APOO, AQP4, ATRX, ATXN1, BEX1, BID, BIN1, CCK, CCN2,
CCP110, CD52, CDC42, CDH1, CDS1, CES1, CH25H, CHI3L2, CHPT1, CHRDL1, CLDN4, CLEC11A, COBL, COCH, COL21A1, COL4A5, COX7A1, CPM, CRISPLD2, CTNNB1, CTSE, CTSH, CTSZ, CXCL5, CXCL8,
CYB561, CYB5R2, CYBA, CYP1B1, DACT1, DLX5, DUSP5, E2F2, ECHDC2, EGR1, EGR3, EIF1AY, EMILIN1, ENC1, ENDOG, EPCAM, ERBIN, ERP29, F13A1, F3, FAM131A, FBLN1, FCGR3B, FCN1, FERMT1,
FGR, FOSB, FXYD3, G0S2, GABARAPL1, GABRP, GATA3, GHR, GJA1, GLB1L2, GNA11, GOLM1, GPM6B, GRIA2, GSDME, GSTP1, GULP1, HEG1, HES1, HMOX1, HNRNPH1, HNRNPH2, HOPX, HS3ST2, ID4,
IFITM1, IGFBP6, IMPA2, INHBA, ISG20, ITPR3, JPT1, KAZN, KDM5D, KLF10, KRT15, KRT7, LCN2, LDHB, LGALS3, LILRA2, LIMCH1, LMO4, LTF, MALL, MAN1C1, MAN2A1, MAP2K2, ME2, MKNK2,
MME, MOXD1, MPP1, MTMR11, MYBPC1, MYH11, MYH2, MYLK, NACC2, NAMPT, NAV3, NDNF, NEK7, NID2, NPY, NR4A1, NRP1, NUP58, OAT, OLFML3, OPHN1, OPTN, OSBPL1A, OSR2, P2RX5,
PAK1, PAMR1, PCDH9, PEG3, PGC, PHYH, PLAUR, PLPP3, POLR1D, PRDX2, PRKCB, PRPS2, PTN, PTX3, PYGM, RAB25, RAB27A, RAB3B, RAD23B, RBBP7, RBM47, RBP1, RCAN2, RCBTB2, RESF1,
RFK, RGS4, RIN2, RNF6, RPS4Y1, S100A11, S100A12, S100P, SAT1, SCGB1A1, SCPEP1, SELENOF, SELENOW, SERINC5, SERP1, SERPINA3, SERPINB1, SERPINE2, SFRP1, SFTPA2, SFTPC, SGMS1, SLC11A1, SLC22A4, SLC2A3,
SLC35D2, SLC44A4, SLC47A1, SMAGP, SMS, SOX9, SPINK1, SPINT2, SRPK1, SSBP2, STC2, STEAP1, STOM, STX1A, STX3, SUSD6, TBX3, TF, TFE3, TGIF1, TIMM17B, TIPARP, TJP2, TLK2, TMC5,
TNF, TNFAIP2, TNFAIP3, TNIP1, TNNC2, TNNI2, TPPP3, TREM1, TSPAN1, TSPAN8, UBE2A, UBE2D1, UBE2E1, UBQLN2, VCAN, VIM, WFDC2, WIF1, ZEB2, ZNF423, ZNF532, ZNF586
